Organism: Homo sapiens
Source: Enrichr library RNAseq Automatic GEO Signatures Human
Set type: genes differentially expressed between conditions of a GEO RNA-seq study

Up-regulated or higher (250):
AC002310.11 AC005943.2 ACACA ACLY ADAMTS15 ADAMTS4 ADIPOR2 ADORA2B ALKBH5 ALYREF ANKFY1 ANKRD40 ANP32A APOLD1 ARHGAP45 ARL4D ATF6B AUNIP B4GALNT1 BIRC5 C1orf116 C1QBP C1QL4 CARD10 CASC3
CBX1 CBX2 CCDC137 CCDC141 CCDC47 CD79B CDC6 CDK5R1 CDKN1B CDT1 CEP112 CEP131 CEP72 CEP95 CHAF1A CHTF18 CISD3 CKB CLTC CLUH CNP CNTN1 CNTROB COPRS CORO6
COX10 CPS1 CRLF3 CSNK1D CTSZ DCAF7 DCT DHX33 DHX8 DNAJC7 DPYSL3 DUS1L DUSP3 DVL2 EFTUD2 EIF1 EIF4A3 ELAC2 EPN2 ERAL1 ERBB2 ERH ESPL1 FAAP100 FAM171A2
FAM222B FBF1 FN3KRP FOXRED2 FTSJ3 FXR2 GALK1 GAREM2 GATAD2A GEMIN4 GINS2 GIT1 GJC1 GPS1 GPS2 GRAP2 GRB2 HASPIN HGS HIC1 HNRNPA0 HOXB2 IGF2BP1 IGFBP4 INTS2
IPO7 ISCA1P1 ITGA2B ITGAE JPH1 JPT1 JPT2 KIF1C KRT10 LIMD2 LMNB1 LRP4 LRRC17 LRRC45 LRRC59 LSM12P1 LUM LUZP6 MAPK8IP1 MCM3 MCM5 MDFI MED1 MED11 MED24
MED9 METTL23 MIEN1 MPDU1 MPP2 MRC2 MRM1 MRM3 MRPL12 MRPL38 MRPS7 MTMR4 MYBBP1A MYBL2 MYO18A MYO1C MYO1D NCBP3 NCCRP1 NFE2L1 NHERF1 NIBAN1 NKIRAS2 NMT1 NOL11
NPLOC4 NPM3 NSF NT5C3B NTS NUP85 NUP88 OAS3 ORMDL3 P2RX5 PCDH7 PCSK9 PDE1C PDGFRB PDK2 PEG10 PFAS PIMREG PITPNA PLD6 PLXND1 PROKR1 PRPF8 PRPSAP1 PRR11
PSME3 PTK7 RAB11FIP4 RAB5C RABEP1 RAD23B RAI1 RBM38 RETREG3 RILP RP11-235E17.2 RP11-424C20.2 RP11-727A23.1 RPA1 RPS6KB1 RSAD1 SCARF2 SCO1 SEMA3G SEPTIN6 SGSM2 SHMT1 SHPK SLC16A5 SLC25A10
SLC25A19 SLC38A10 SLC39A7 SLC46A1 SMARCD2 SMYD4 SOX18 SPAG5 SPAG9 SPHK1 SRP68 STRA13 SUPT6H TAF15 TAF5L TANC2 TAP2 TBC1D16 TBC1D4 TBCD TCOF1 THBS1 THY1 TIMELESS TK1
TLCD3A TMC6 TMEFF1 TMEM102 TMEM98 TNFAIP1 TRPV2 TSEN54 TSR1 TTYH2 TXNDC17 TYRP1 UBB UBE2E1 UBE2Z UCN2 UHRF1 UTP18 WIPF3 WRAP53 XPO6 XPO7 XYLT2 ZDHHC18 ZNF114

Down-regulated or lower (250):
ABCA1, ABCB4, ABHD2, AC009237.8, AC009502.1, ACTA2, ADM, AF011889.5, AHNAK2, AKR1C1, ANKH, ANO10, ANXA1, ANXA4, AP003419.11, AP005901.1, APOD, ATP1A1, ATP2B4, AXL, BACE1, BHLHE41, BICD1, C1S, CARD19,
CAV1, CCDC149, CCN2, CD109, CD55, CD59, CD70, CD9, CD96, CDCP1, CDH13, CH507-9B2.1, CLDN4, CNTNAP3, CNTNAP3B, CNTNAP3P2, COL12A1, COL16A1, COL19A1, COL1A2, COL22A1, COL4A5, COL8A1, COL9A3, CPQ,
CPVL, CRYAB, CSGALNACT1, CTHRC1, CTSB, CTSO, CTXND1, CUL7, CXCL8, CYP4V2, DBNDD1, DCC, DDIT3, DDR2, DHRS3, DPYSL2, EBF1, EDIL3, EFEMP2, EMP1, ERRFI1, FADS3, FAM114A1, FAM20C, FAM78B,
FBXO32, FCRLA, FGF23, FHL2, FKBP9, FOSB, FRG2DP, FST, FYB1, GADD45A, GALNT5, GAPDHP14, GEM, GFRA1, GPC6, GPR161, GPR37, GPRC5A, GTF2A1L, H3C6, HEPHL1, HEY1, HS3ST3A1, HSD17B3, HSPB8,
HTRA1, IFNGR2, IGFBP5, IGKV1OR-2, INKA2, IRAK2, ITGA3, ITIH5, ITIH6, KCNMA1, KCNN4, KDELR3, KIAA0040, KRCC1, LAMA4, LAMB2, LGI3, LIF, LONRF2, LOX, LOXL3, LRP1, LSR, LTBP1, LYPD1,
MANSC1, MAP1B, MELTF, MFSD6, MGLL, MPP4, MRAS, MREG, MT-ATP6, MT-ATP8, MT-CO2, MT-CO3, MT-CYB, MT-ND1, MT-ND2, MT-ND4, MT-ND4L, MT-ND5, MT-ND6, MT2A, MTATP6P1, MTND2P28, MTRNR2L12, NFKBIA, NFKBIZ,
NIPAL3, NPAS2, NREP, NRXN3, NT5E, NTRK2, OLFML3, OR4A16, P3H2, PCDHGA4, PCDHGA7, PCDHGB2, PCDHGB5, PCSK1, PGAM2, PHLDA3, PLAUR, PLPP4, PLXNA2, PODXL, PPP1R14C, PPP1R3B, PPP1R3F, PRICKLE2, PRR4,
PSAP, PTPN14, PTPRE, PYROXD2, RAB17, RAMP1, RFTN2, RGS16, RHBDF1, RNF182, RP11-217O12.1, RP11-347H15.1, RP11-61L23.2, RP11-65B7.2, RP11-726G1.1, RPL21, RPS6KA2, RSPH3, RYR2, S100A10, S100B, SALL1, SAT1, SCARA5, SCRG1,
SDC3, SEC31A, SEMA3A, SEMA3B, SERPINE2, SFRP1, SH3BGRL3, SLC20A1, SLC44A5, SLC6A20, SLCO4A1, SLIT2, SPARC, SPOCK1, SPP1, SRPX, SRPX2, ST6GAL1, ST8SIA5, STK17A, STYXL1, SULF1, TAF7, TCAF2, TFAP2C,
TGFA, TGIF1, TIMP3, TM4SF19-DYNLT2B, TMEM229B, TNC, TNFAIP3, TPD52L1, TRAF1, TRIB1, TRIM48, TRIML2, TSC22D1, TSPAN13, TSPAN14, TUBA4A, UCHL1, VEGFA, VIT, XBP1, ZDHHC2, ZMAT3, ZNF559-ZNF177, ZNF827, ZSCAN30

Gene list: Rare Subpopulation Nme1 Crest-Like GSE140150 1
Study: GSE140150
